CRCGN014_HEPG2_24H:G07
Homo sapiens, Harmonizome dataset Carcinogenome Chemical Perturbation Carcinogenicity Signatures

tiabendazole 40.2 um perturbation at 24 h in HEPG2 (Carcinogenome)

Set type: small molecule perturbation
Association: gene-small molecule perturbation associations by differential expression of gene following small molecule perturbation
Measurement: gene expression by L1000 assay

Increased expression (18):
PPARG, BPHL, JADE2, AMDHD2, PNKP, EPHB2, MYLK, CIAO3, CCL2, CCDC85B, NOTCH1, IKZF1, UBQLN2, TPD52L2, RAB31, GSTZ1, CXCL2, FZD7

Decreased expression (22):
IARS2, HSD17B11, CHMP4B, YTHDF1, TRIB3, ST6GALNAC2, TM9SF3, PEG10, PLK1, SLC7A5, CDC20, PKIG, OXA1L, LOC124907782, CCNB2, GDF15, RNF167, ANKRD10, DDX19B, EGF, ITGB1BP1, GNAS
